Gene set: Cymarin
Species: Homo sapiens
Database: Enrichr library LINCS L1000 Chem Pert Consensus Sigs
Set type: genes differentially expressed after treatment with a drug or compound
Resource: https://maayanlab.cloud/sigcom-lincs/#/Download

Up-regulated or higher (239):
ADAMTS1, AKAP8L, AKIRIN1, ALCAM, APOLD1, AREG, ARID4B, ARPP19, ATF3, ATP1B3, ATP2B1, ATP6V0C, BAZ2B, BMP2, BRD2, BRD4, BTG3, CADM1, CCL19, CCL20, CCN1, CCN2, CCNL1, CCNL2, CCNT1,
CD55, CDK11A, CDK17, CHD1, CHIC2, CKS2, CLEC2B, CLK4, CLU, COL18A1, COL9A3, CRABP1, CSRP2, CTNNAL1, CXADR, CXCL1, CXCL3, CXCL8, CXCL9, CYP1A2, DCP1A, DHX15, DIO1, DLC1, DLX2,
DMTF1, DNMBP, DUSP1, E2F2, EFNA1, EGR1, EGR3, EIF5A, ELOA, EMP3, ENPP2, ENY2, EREG, EZH2, F2RL1, FASTKD5, FBN2, FKBP14, FNBP4, FNDC3B, FOS, FOSB, FOXJ3, GABPB1, GADD45A,
GADD45B, GCH1, GEM, GLA, GLS, GOLT1B, GPATCH8, GPR37, GPRC5A, GSTM3, GTF2B, HES1, HHEX, HMGCS1, ID1, ID2, ID3, ID4, IER2, IER3, IKZF5, IL6, INSIG1, IRF1, ISG15,
ITGAV, JMJD1C, JUN, JUNB, JUND, KCNJ15, KDM5B, KDM6B, KHDC4, KLF6, KLHL24, KLK5, LAMP5, LAMTOR3, LDLR, LEPROT, LIPG, LSM7, MAFF, MAGT1, MAP1LC3B, MCL1, MCOLN1, MED13, MMP9,
MOB4, MSX1, MT1E, MT1G, MTF2, MYH10, NAA16, NDEL1, NEU1, NFAT5, NFKBIA, NFKBIB, NKX2-1, NR4A1, NR4A2, NR4A3, NUP58, NXF1, OGA, PBX3, PCDH9, PDGFD, PELI2, PENK, PGF,
PHTF1, PLAGL1, PLOD2, PNISR, PPM1D, PPP1R15A, PPP2R2A, PRMT1, PSME4, PSPC1, PTBP2, PTGS2, PUF60, RAB7A, RAPGEF2, RBM15, RBM25, RBM5, RELB, RGS16, RGS2, RGS5, RIT1, RLF, RND1,
RP2, RSRC2, RSRP1, RYBP, SAT1, SC5D, SCAF8, SCD5, SDC2, SELE, SERPINB2, SERPING1, SETD2, SINHCAF, SLC35D1, SLIT2, SMNDC1, SNAPC1, SNRPB, SOX17, SPAG9, SPRY1, SQLE, SREK1, SRSF10,
SRSF11, SRSF4, STOM, SWAP70, TAC1, TANK, TBPL1, TCF7L2, TDG, TERF2IP, TEX10, TG, THBD, THBS1, THUMPD2, THY1, TIMM13, TIMM22, TIPARP, TKTL1, TLK2, TNFAIP3, TOP1, TSC22D2, TTC17,
TUFT1, TXNL4B, U2AF2, UBR5, UFM1, UQCRH, YAF2, YTHDC1, ZBED2, ZFP36, ZMYM2, ZMYM5, ZNF430, ZNF432

Down-regulated or lower (239):
GNAQ, CDC42EP4, GLRX, ADCY1, APEX1, ABCC4, AQP3, MB, SPG21, STS, VOPP1, FAM53B, PSMG1, B4GAT1, EIF1AY, MUC5AC, CADPS2, KIF1A, PPM1H, IQCE, NDRG3, RRS1, FAM86B1, PAAF1, IRAK1,
IMPA2, RXYLT1, ATMIN, SLF2, FUT8, ABCC3, SORBS1, DNAJB1, WNT5A, TNFRSF21, ECI2, BIN1, TWF2, PIR, TXNDC9, AKR1B1, ZCCHC24, KEAP1, SAXO6, IMP3, ALOX5, PLIN2, CSRP1, LGALS3, FADD,
NQO1, DEFB1, XBP1, SMARCA2, SLC37A4, ASNS, TBL1X, PIP, SERPINE2, ASF1A, NIT2, RNASET2, ATP2A2, LEPROTL1, HSPA8, DPYSL2, DENND1B, ZNF32, POP4, RIOX2, TBC1D16, RIN2, CDKN2C, CSTF2T, TRIM14,
NHERF1, CTSL, IMPACT, NPTXR, SLC24A1, MAOB, G6PD, GATM, STEAP3, NFASC, JADE2, CLDN10, GYG1, RARRES1, TRIB2, HSPA6, KDM5D, NRN1, ACTA2, RNF187, IQSEC1, SLC25A5, PFKP, HOXA10, GAS1,
ZBTB14, CCNF, PLGRKT, CRISP3, RPS4Y1, CBR3, ARPC5, TRAK2, FHOD3, MFAP3L, KDELR3, PSCA, UNC13B, CAPN3, CTBP1, MACF1, BRCC3, ANXA4, SFXN3, IFI16, CARD10, CCNG1, TSEN2, RNASE6, ZNF302,
COL6A1, ACSL5, FBXW2, NACC2, TSPAN8, MAT2A, SPATA20, LYZ, FAR2, SLC24A3, STOML2, WSB2, NELL2, HPCAL1, SULT1C2, GALNT12, PKM, PIP4K2B, PRUNE2, ERI2, TRMT1L, PPP1R3C, AIMP2, CFB, THAP11,
DMBT1, MGAT2, PSAT1, HBB, CEP68, ADO, CX3CR1, F8, CLGN, PTPRN2, LDAH, TRAPPC12, PRKD3, TBC1D31, FCGBP, TLE1, KCTD12, ANKRD10, THYN1, TUBA4A, CBR1, NMI, MAF, MSMB, SET,
CBS, NUPR1, CBX7, HSPA1A, ATP5F1C, HMOX1, KRCC1, GOLGA3, PRMT2, SIRT5, KBTBD11, MUC5B, GDI2, DDIT4, UBL4A, PLAT, CRYBG1, NDC80, RAP2A, CAPN2, ZDHHC11, BRCA1, COG2, STATH, MID1IP1,
ASB13, CBX5, AKR1B10, TTLL1, MYBL1, AHNAK, PHYH, R3HDM2, PMS1, PTER, VASH1, MSRB1, CHMP7, KCNS3, ARPC1B, NMRK1, GOLM1, TST, TRIM29, SH3YL1, BNIP3, BPIFA1, IDH1, ATP1A2, XPOT,
AHNAK2, TCN1, ADD3, PDGFA, LCMT2, PRKCA, MARCKS, JCHAIN, SYNM, CALML4, ZDHHC6, JAK1, BRD3OS, CSTA
